Organism: Homo sapiens
Source: Harmonizome dataset CM4AI KOLF21J CRISPRi Gene Perturbation Atlas
Set type: gene perturbation
Association: gene-gene perturbation associations by differential expression of gene A following perturbation of gene B
Measurement: gene expression by RNA-seq

Increased expression (275):
SYNPO2L, KCTD16, SLC28A2, ZNF391, ELAPOR1, ACAP3, WLS, PPT2, TRPV4, NANOS3, CAV2, ZEB2, BPGM, FAM156A, GPA33, PAX6, DLK1, CCDC159, FAM240C, GBX1, NR2F2, ADH4, BMP1, AMACR, HJV,
HIP1R, BTLA, BTN3A3, CFAP70, CD7, CASP8, PNMA6A, GPR75, HRH4, CYP2E1, SACK1A, PROKR2, NPAP1, FAM24B, SLC5A9, DEDD2, ZNF747, SPAM1, ACTG2, CABLES2, GNRH1, SLC44A4, HLA-DRB1, BFSP2, CYP26A1,
TMC8, HMX2, ITIH6, ABCA5, CFAP58, LGI1, SYCE3, CCDC60, OR2AG2, TMEM198, ASB12, PTGER4, TRIM72, TNFAIP3, SUSD1, SFTPD, RGPD6, NPSR1, LOC107985101, TENT5C, H1-6, KY, SAPCD1, ST6GALNAC1, CLDN14,
ZNF221, LRATD1, ANO3, IGSF23, IMPG1, BST1, PLAAT4, MYL11, MINAR1, LINC02798, C10orf143, SHISAL2A, H2BC26, FYB2, NPIPB2, STPG3, H2BC17, CPLANE2, TAMALIN, CFAP119, DNAAF8, TRPA1, TBC1D9, CNGA4, STAR,
PCDHB16, SPMIP2, CCDC81, ACOT1, CPNE5, KLK1, SMPDL3A, SYCP1, HAAO, KLHL32, NTRK2, PPP1R42, FOSL2, FAM43B, CNTN3, CSF1, FAM133A, FGFBP1, SLC12A5, REC114, TFEB, S1PR5, CXCL17, CD79B, LIX1,
CALCA, FER1L6, NWD1, ERICH5, HCLS1, IL11, FOS, DHH, GRIN3A, CER1, SCARF1, PCDHA13, ILDR2, FANK1, MAOB, PCDHGA3, PCDHGA5, MAB21L2, F10, RAB40B, CST6, TCEANC, KLHL1, JAKMIP1, ZNF540,
ZSCAN16, ADAM8, P2RX5, CDH15, RASL11B, TPPP3, SMIM10, NAT1, CITED1, SPRYD7, HLA-DMB, PCSK9, GBX2, CCDC78, RAB33A, ZNF837, SIDT1, CFP, ADGRL4, PAQR9, NBPF20, GDPD4, DLX5, IP6K3, ATP10B,
LYPD1, FLRT3, TRIM7, MYLK4, ALDH3A1, OR13G1, LGALS14, CFH, IBA57, CLNK, BOLL, SUN3, SCN3B, CORIN, TMEM88, VIPR2, LPA, ITPKA, SLC8A2, ABCD1, SYTL3, ANXA1, FOXP3, FOXO6, CYP3A43,
ADGRF3, OR2B6, AFP, CD37, PRSS27, TFAP2A, IL23A, TMEM132E, FRRS1L, MPZL3, MANSC1, ACOX2, ARHGAP20, CPZ, CMTM2, EPHB3, CCDC87, HBS1L, NAF1, PGAP4, ZDHHC24, ZNF605, SPATA18, PRRG3, WDR90,
SRP19, TIMM29, ETFRF1, RPS11, PCGF6, IGSF6, ZNF230, ODR4, ANKRD44, POPDC3, PPP1R15A, CDV3, ARL3, SLC25A23, ZNF480, HYCC1, SLC35D2, SLC7A2, SYNRG, LIAS, DEF8, ZNF213, SPIRE2, INTS14, APOC1,
PHF21A, GREB1L, PCDH11X, TTF1, HERC1, TTC21B, VAT1, KLF16, CCDC7, C2orf15, SEMA6D, CENPL, SNX32, ZNF585A, ZNF224, C6orf136, DCAF4, ZSCAN29, QRFPR, ALG14, MLH1, KATNA1, TUBA1A, CCSER1, TSPAN11

Decreased expression (127):
- TM9SF1 (transmembrane 9 superfamily member 1)
- RBM48 (RNA binding motif protein 48)
- GPRIN2 (G protein regulated inducer of neurite outgrowth 2)
- PXMP4 (peroxisomal membrane protein 4)
- AHNAK (AHNAK nucleoprotein)
- JRK (Jrk helix-turn-helix protein)
- CCDC71L (coiled-coil domain containing 71 like)
- H1-1 (H1.1 linker histone, cluster member)
- ANKRD49 (ankyrin repeat domain 49)
- SLC26A6 (solute carrier family 26 member 6)
- U2AF1L4 (U2 small nuclear RNA auxiliary factor 1 like 4)
- PPP1R26 (protein phosphatase 1 regulatory subunit 26)
- TMCC3 (transmembrane and coiled-coil domain family 3)
- CCDC172 (coiled-coil domain containing 172)
- ELL (elongation factor for RNA polymerase II)
- ZNF420 (zinc finger protein 420)
- MTA2 (metastasis associated 1 family member 2)
- JADE2 (jade family PHD finger 2)
- PTPRN2 (protein tyrosine phosphatase receptor type N2)
- PCNX2 (pecanex 2)
- TTC6 (tetratricopeptide repeat domain 6)
- MOCS3 (molybdenum cofactor synthesis 3)
- GK (glycerol kinase)
- CYTIP (cytohesin 1 interacting protein)
- AIFM2 (AIF family member 2, ferroptosis suppressor)
- HEXIM2 (HEXIM P-TEFb complex subunit 2)
- CXCL3 (C-X-C motif chemokine ligand 3)
- GMPPA (GDP-mannose pyrophosphorylase A)
- HBEGF (heparin binding EGF like growth factor)
- RPS6KA4 (ribosomal protein S6 kinase A4)
- TCEAL1 (transcription elongation factor A like 1)
- TTLL6 (tubulin tyrosine ligase like 6)
- TMC4 (transmembrane channel like 4)
- BMP4 (bone morphogenetic protein 4)
- NOXRED1 (NADP dependent oxidoreductase domain containing 1)
- ALOX12 (arachidonate 12-lipoxygenase, 12S type)
- HDHD3 (haloacid dehalogenase like hydrolase domain containing 3)
- ODAD4 (outer dynein arm docking complex subunit 4)
- DNAAF11 (dynein axonemal assembly factor 11)
- PANK4 (pantothenate kinase 4 (inactive))
- KCNQ1 (potassium voltage-gated channel subfamily Q member 1)
- LSM11 (LSM11, U7 small nuclear RNA associated)
- MGLL (monoglyceride lipase)
- FAM217A (family with sequence similarity 217 member A)
- HSF2BP (heat shock transcription factor 2 binding protein)
- ADGRG1 (adhesion G protein-coupled receptor G1)
- RAB42 (RAB42, member RAS oncogene family)
- SLC4A10 (solute carrier family 4 member 10)
- RILP (Rab interacting lysosomal protein)
- PRELID3A (PRELI domain containing 3A)
- CAMK1 (calcium/calmodulin dependent protein kinase I)
- GRHL1 (grainyhead like transcription factor 1)
- SACK1G (scaffolding CK1 anchoring protein G)
- H3C6 (H3 clustered histone 6)
- IL18BP (interleukin 18 binding protein)
- VPS9D1 (VPS9 domain containing 1)
- FIGNL2 (fidgetin like 2)
- IGSF5 (immunoglobulin superfamily member 5)
- PAOX (polyamine oxidase)
- AVIL (advillin)
- GOLGA6L9 (golgin A6 family like 9)
- KLK10 (kallikrein related peptidase 10)
- PDGFRL (platelet derived growth factor receptor like)
- HELQ (helicase, POLQ like)
- TMEM130 (transmembrane protein 130)
- WDR49 (WD repeat domain 49)
- RNF208 (ring finger protein 208)
- ZNF415 (zinc finger protein 415)
- PPP1R37 (protein phosphatase 1 regulatory subunit 37)
- DNAH6 (dynein axonemal heavy chain 6)
- ZNF658 (zinc finger protein 658)
- DLGAP3 (DLG associated protein 3)
- ABLIM2 (actin binding LIM protein family member 2)
- DNHD1 (dynein heavy chain domain 1)
- EXTL3 (exostosin like glycosyltransferase 3)
- FHIP1A (FHF complex subunit HOOK interacting protein 1A)
- IRX2 (iroquois homeobox 2)
- ANKEF1 (ankyrin repeat and EF-hand domain containing 1)
- TMEM116 (transmembrane protein 116)
- RAB30 (RAB30, member RAS oncogene family)
- CPQ (carboxypeptidase Q)
- NUBP1 (NUBP iron-sulfur cluster assembly factor 1, cytosolic)
- LARGE2 (LARGE xylosyl- and glucuronyltransferase 2)
- GALR1 (galanin receptor 1)
- SRPRB (SRP receptor subunit beta)
- PPCS (phosphopantothenoylcysteine synthetase)
- ZNF776 (zinc finger protein 776)
- BORCS7 (BLOC-1 related complex subunit 7)
- OMA1 (OMA1 zinc metallopeptidase)
- NBPF11 (NBPF member 11)
- CCDC50 (coiled-coil domain containing 50)
- TTC39C (tetratricopeptide repeat domain 39C)
- ANKRD54 (ankyrin repeat domain 54)
- RHOH (ras homolog family member H)
- TYK2 (tyrosine kinase 2)
- GEN1 (GEN1 structure-specific endonuclease)
- SWAP70 (switching B cell complex subunit SWAP70)
- ATP7B (ATPase copper transporting beta)
- ESRP2 (epithelial splicing regulatory protein 2)
- ZNF704 (zinc finger protein 704)
- FXYD1 (FXYD domain containing ion transport regulator 1)
- CRIPT (CXXC repeat containing interactor of PDZ3 domain)
- L3MBTL3 (L3MBTL histone methyl-lysine binding protein 3)
- GMDS (GDP-mannose 4,6-dehydratase)
- EEF1B2 (eukaryotic translation elongation factor 1 beta 2)
- ITGAE (integrin subunit alpha E)
- BOD1 (biorientation of chromosomes in cell division 1)
- VTI1A (vesicle transport through interaction with t-SNAREs 1A)
- FUNDC2 (FUN14 domain containing 2)
- TET3 (tet methylcytosine dioxygenase 3)
- BABAM2 (BRISC and BRCA1 A complex member 2)
- CDC14A (cell division cycle 14A)
- APC (APC regulator of Wnt signaling pathway)
- FHOD1 (formin homology 2 domain containing 1)
- ZNF71 (zinc finger protein 71)
- HEG1 (heart development protein with EGF like domains 1)
- CDCA7 (cell division cycle associated 7)
- ARSB (arylsulfatase B)
- COX7A2 (cytochrome c oxidase subunit 7A2)
- SORCS3 (sortilin related VPS10 domain containing receptor 3)
- SATB1 (SATB homeobox 1)
- HMGXB3 (HMG-box containing 3)
- FZD6 (frizzled class receptor 6)
- TEFM (transcription elongation factor, mitochondrial)
- PIK3R1 (phosphoinositide-3-kinase regulatory subunit 1)
- IAH1 (isoamyl acetate hydrolyzing esterase 1 (putative))
- DMKN (dermokine)

Set: SNAPC2
small nuclear RNA activating complex, polypeptide 2, 45kDa. This gene encodes a subunit of the snRNA-activating protein complex which is associated with the TATA box-binding protein. The encoded protein is necessary for RNA polymerase II and III dependent small-nuclear RNA gene transcription. Alternative splicing results in multiple transcript variants. [provided by RefSeq, Nov 2009] (NCBI Entrez Gene Database, 6618)
